Organism: Homo sapiens
Source: CM4AI KOLF21J CRISPRi Gene Perturbation Atlas, Harmonizome

Up-regulated genes (216):
ACOT12 ACR AGBL4 AHR ALDH3B2 AMIGO2 ANGPTL3 ANGPTL6 ANXA13 AP3B2 APOA2 APOC2 APOL3 APOL6 ARB2A AREG ARMC10 ASXL2 ATOH8 ATRX AXDND1 BHLHA15 C2CD4B C2orf80 C8orf90
CACNG3 CALCR CAMK1D CAPN9 CAVIN2 CCR3 CD33 CDC16 CDH9 CEBPE CFAP206 CHD6 CHRDL2 CLEC4F COQ4 CPLANE2 CPT1C CSAG2 CSF2RA CSTF3 CT55 CTNNA1 CXCR5 CYP2D6 CYP2S1
CYP3A43 DCN DDHD1 DDX39A DDX4 DEFB1 DERPC DHRS7B DIRAS3 DMRTC1B DNAH12 DNAI7 DNAJC22 DNASE2B DYNAP EDAR EDF1 ELOA2 ENTPD8 ERMN FABP1 FAM163A FARP1 FGD2 FGL2
FKBP1C FOXP3 FUCA2 FUT6 GABRA4 GALNT5 GBP6 GCM2 GH1 GJB1 GJC2 GLUD1 GLUD2 GOLGA6D GOLGA8J GPR50 GSK3B H6PD HAUS2 HILPDA ICAM5 IFT80 IL16 INHBA IRF5
ISL1 ITGB7 KCNH4 KCTD11 KIF2C KISS1 KLK15 KLRF2 LAMB4 LAPTM4A LAPTM5 LRRN4 LY6S MAGEA2 MAGEA3 MAGIX MAMSTR MANBA MCHR2 MGAT4D MGAT5 MNAT1 MPHOSPH8 MPP4 MPV17L
MSC MSX2 MTM1 MYOM3 NEU4 NKX2-4 NKX2-5 NMUR1 NPBWR1 NPPA NR1I3 NR5A1 NUP42 NXPH1 OASL OR10G3 OR6F1 OR9A4 OTOS OXER1 PABPC1L2B PAX3 PAX7 PCDHAC2 PCDHB11
PCLAF PGAM4 PHEX PI4K2B PITX3 PKP1 PLA2G4D PLVAP POTEA PPBP PPP4C PRAG1 PRSS41 PTCH2 PTK2 RASGRP2 RASSF6 RGL4 RTN4RL1 SCN10A SCRT2 SEC14L3 SERPINA12 SERPINB10 SERTM2
SETD5 SH2D6 SKOR1 SLC11A1 SLC35G6 SLC37A2 SLC39A12 SLFN12L SMPD1 SPAG6 SPAM1 SPATA25 SPDYE9 SPMIP10 SRRD SST STEAP4 SVOP TAL1 TAS2R13 TBATA TDRD10 TGM6 THBD TLDC2
TMC3 TMEM35A TMEM38A TNFRSF6B TNFSF18 TYRP1 UGT1A8 USP6NL UTP15 VIT VN1R1 WDR64 WDR87 ZMYND10 ZNF148 ZNF80

Silenced gene: ARHGAP11A
